Organism: Homo sapiens
Source: CM4AI KOLF21J CRISPRi Gene Perturbation Atlas, Harmonizome

Up-regulated genes (230):
ABCA10, ADGRA1, ADGRG7, AIMP1, ALDOB, ALMS1, ANKRD34A, ANXA13, APOC2, APOL3, AQP9, AREG, ARIH2, ARL14EPL, ASB5, ASIC4, ASMTL, B3GNT8, BOD1L1, BSND, BUD13, C13orf46, C15orf62, C6orf15, C7,
C9, CABP7, CAMP, CATSPER3, CCDC160, CCDC74A, CCNI, CD3D, CD79B, CDKN2B, CEP104, CES4A, CFAP184, CFAP97D1, CHRM5, CIMAP1D, CLDN3, CLEC5A, CLSTN1, COL24A1, COQ10B, COX6A2, CPA2, CPB1, CPLX3,
CRH, CTRL, CYP2E1, DBX2, DERPC, DHX8, DIRAS3, DKK1, DLL4, DOK7, DRC2, DSC1, DTHD1, DUOXA1, DYNLT4, ENDOU, EPGN, ERAP1, ERVFRD-1, F2RL3, FAM163A, FANCD2, FBXO47, FILIP1, FILIP1L,
FSTL3, FUT5, GADL1, GDF10, GLIPR1L2, GNLY, GP1BB, GRAP, GSC2, H3C3, HAMP, HLA-G, HMGB4, HMX3, HPGD, HRH4, IGFL2, INSYN1, IRF2BPL, JAK1, KAZN, KCNA7, KCNJ11, KIR2DS4, KLHL31,
KLLN, KLRF2, KRTAP10-3, LHFPL7, LMOD2, LMX1B, LRRC38, LRRC72, LRRN4, LTK, LY6K, MAOA, MAST3, MCPH1, MEIOSIN, MIA, MMD2, MMP10, MRNIP, MRPL22, MSLN, MYT1L, NF1, NHLRC4, NLRP3,
NMBR, NOTO, NPIPA7, NRGN, NT5C1B, NXNL1, OR10AG1, OR14A2, OR51L1, OR5V1, OSR1, OSR2, OXGR1, PCDHB7, PCDHGA3, PCDHGA9, PENK, PGR, PIK3R6, POU2AF1, PPIC, PRR15L, PRR18, PRR4, PRRC1,
PRSS57, PSMB3, PTGER1, PURB, REL, RLN3, RNF2, RSPH10B, RSPO3, S100A5, SAMD5, SAMSN1, SERPINC1, SERPIND1, SERPINE3, SFTPA2, SFTPB, SIGLEC1, SIGLEC11, SIGLEC7, SIRPB1, SLC25A31, SLC25A37, SLC26A9, SLC38A6,
SLC7A9, SLCO1B3, SLX1A, SMARCA4, SMIM45, SMYD1, SNAI3, SNAP47, SNX19, SPSB2, SPTBN5, SRP68, SS18, SSX1, ST18, ST6GAL1, STK35, SYNPO, TAS2R42, TBX18, TCN1, TERB1, TEX12, TEX13B, TEX13C,
TLR8, TM4SF20, TMCO2, TMEM176A, TMEM176B, TMEM179, TMEM231, TMEM273, TMPRSS6, TNFRSF14, TPPP, TPTE, TRAF3IP3, TREML2, TSPAN4, TWIST2, ULK2, UNC45B, UPF2, UPK3B, VIPR1, VPS37A, VPS50, WDR49, WEE2,
ZAR1L, ZFP92, ZNF441, ZNF507, ZNF98

Silenced gene: STX1B
